Organism: Homo sapiens
Source: Enrichr library LINCS L1000 Chem Pert
Set type: genes differentially expressed after treatment with a drug or compound
Resource: https://clue.io/

Up-regulated or higher (30):
AAGAB, BCAP29, BCL2, CD4, CD93, CLCNKB, CLPP, DECR2, DYNC1LI2, GYG2, INF2, ING1, KCNJ9, KDELR3, KDM4A, KHDC1L, MAP2K2, MEIS3P1, MIIP, MT1G, MTMR7, NBR1, NCR3, NTS, RGS9,
RRP1B, SPICE1, TLK1, TMPRSS3, WBP1L

Down-regulated or lower (35):
- ACTB (actin beta)
- ADAM17 (ADAM metallopeptidase domain 17)
- ADGRE5 (adhesion G protein-coupled receptor E5)
- ADRA1A (adrenoceptor alpha 1A)
- AHNAK (AHNAK nucleoprotein)
- AMZ2 (archaelysin family metallopeptidase 2)
- AOAH (acyloxyacyl hydrolase)
- AOX1 (aldehyde oxidase 1)
- APEH (acylaminoacyl-peptide hydrolase)
- AQP1 (aquaporin 1 (Colton blood group))
- ARHGAP28 (Rho GTPase activating protein 28)
- ARPC2 (actin related protein 2/3 complex subunit 2)
- ASIC3 (acid sensing ion channel subunit 3)
- BATF (basic leucine zipper ATF-like transcription factor)
- C19orf53 (chromosome 19 open reading frame 53)
- CA12 (carbonic anhydrase 12)
- CBFA2T2 (CBFA2/RUNX1 partner transcriptional co-repressor 2)
- CLCN7 (Cl-/H+ antiporter 7)
- CLTB (clathrin light chain B)
- CMPK1 (cytidine/uridine monophosphate kinase 1)
- CNOT6 (CCR4-NOT transcription complex subunit 6)
- CPNE3 (copine 3)
- CRIPT (CXXC repeat containing interactor of PDZ3 domain)
- DAXX (death domain associated protein)
- DKC1 (dyskerin pseudouridine synthase 1)
- DSG2 (desmoglein 2)
- EAF2 (ELL associated factor 2)
- ERLIN1 (ER lipid raft associated 1)
- EXTL1 (exostosin like glycosyltransferase 1)
- GPR65 (G protein-coupled receptor 65)
- GTSE1 (G2 and S-phase expressed 1)
- IGF2BP2 (insulin like growth factor 2 mRNA binding protein 2)
- PLXND1 (plexin D1)
- PPID (peptidylprolyl isomerase D)
- PTPN13 (protein tyrosine phosphatase non-receptor type 13)

Gene list: CPC006 SW948 6H-m-3m3fbs-80.0
